# K562 MOMELOTINIB 10NM 24H

Organism: Homo sapiens
Source: Enrichr library Sciplex Drug Perturbation Signatures 2025
Set type: genes differentially expressed after treatment with a drug or compound
Resource: https://jaspar.elixir.no/

Up-regulated or higher (500):
AAK1, ABCA3, ABHD2, ACAP2, ACVR1, ACVR2B, ACYP2, ADAM10, ADAMTS14, ADGRB3, ADGRL1, AFF1, AFTPH, AGAP1, AHI1, ALDH1A2, ALG8, AMFR, ANGPTL4, ANK3, ANKRD28, ANKS1A, ANO10, ANXA4, AOPEP,
APPBP2, ARG2, ARHGAP24, ARHGEF2, ARHGEF3, ARID1A, ARID3A, ASCC1, ASPH, ATAD2B, ATE1, ATF7IP2, ATG7, ATM, ATP11C, ATP2B1, ATP8B2, ATRX, BAZ2B, BBX, BCL2L1, BCR, BICD1, BIRC5, BMP2K,
BMPR2, BRAT1, BRWD1, CAMKMT, CAMTA1, CAPZB, CARHSP1, CARS1, CASS4, CCDC6, CCDC91, CD58, CD59, CDC42BPB, CDK17, CDKAL1, CELF2, CENPQ, CEP104, CFAP161, CFDP1, CFH, CFLAR, CHCHD3, CHD9,
CIZ1, CLCN3, CLOCK, CLTC, CMIP, CNNM2, COMMD10, COMT, COP1, CPEB3, CPSF4, CRPPA, CRTAC1, CRTC3, CTDSPL2, CTSB, CYB5B, DAAM1, DCAF6, DDX17, DDX54, DENND4C, DGCR2, DHX29, DIAPH3,
DNAJC1, DNAJC2, DOT1L, DYNC2I1, EEA1, EEF2K, EIF4G3, EIPR1, ELF2, ELL2, EPC1, ERBIN, ERI1, ESRRB, ESYT1, ESYT2, EXOC4, FAF1, FAM13A, FAM204A, FANCA, FBXL13, FBXL18, FBXL20, FBXO42,
FBXW11, FCGBP, FHIT, FLOT1, FNBP1, FYCO1, GAB2, GABPA, GABRG3, GALK2, GALNT6, GANAB, GDE1, GMPS, GPAT3, GPR107, GSTP1, GTF2I, HDAC4, HDLBP, HEPH, HERC2, HIP1, HIPK1, HIPK2,
HIVEP1, HM13, HMGB1, HNRNPC, HNRNPLL, HS2ST1, IARS1, IFT140, IGF2BP2, IGF2BP3, IKBKB, ILF3, ILRUN, IMMP2L, IP6K1, IPO9, IST1, ITCH, JMJD1C, KATNBL1, KAZN, KCNH5, KCNQ5, KIAA0232, KIAA1958,
KIF13A, KIF2A, KLHDC4, KLHL24, KMT2A, KPNA6, LEMD3, LEPROT, LIN9, LMBR1, LMNB1, LPIN1, LRIG2, LRRC23, LRRC41, LRRC61, LTBP1, LYZ, MACF1, MAGI3, MAML2, MANBA, MAP3K20, MAP3K4, MAP4,
MAP4K3, MAPK8IP3, MBNL1, MBOAT2, MBTD1, MCM10, MCM7, MCTS1, MCU, MDM4, MED15, METTL8, MGST3, MKLN1, MLF2, MLXIP, MRTFA, MSI2, MTHFD1L, MTHFR, MTIF2, MTOR, MUC5AC, MYB, MYO16,
MYO18B, MYO1E, MYO9A, MYO9B, N4BP2L2, NAP1L1, NCAM2, NCOA1, NEB, NEBL, NEDD4L, NFAT5, NFATC2, NHLRC3, NIBAN1, NIBAN2, NKTR, NLK, NME7, NONO, NPEPPS, NQO1, NR2F2, NRIP1, NSD2,
NSD3, NT5C2, NT5C3A, NUCB1, NUDT19, NUP62, ORC3, OSBPL5, OSBPL6, OTUD7B, P4HA1, PACSIN2, PAN3, PARD3, PBK, PCMTD1, PCSK6, PDE4D, PDS5A, PDSS2, PEAK1, PFKP, PGPEP1, PGRMC2, PHACTR2,
PHF20, PHF21A, PHGDH, PHIP, PHLPP1, PHTF1, PI4KA, PIAS1, PICALM, PIGL, PIK3CA, PIK3CB, PIP4K2A, PITPNB, PLCB4, PLD3, PLEKHA2, PLIN2, PLOD3, PMM2, POGLUT3, POLH, POU2F1, PPARD, PPHLN1,
PPIB, PPM1H, PPP1R9B, PPP3CA, PRKCA, PRKCSH, PROS1, PRPF3, PRRC2A, PSME3IP1, PTBP1, PTBP2, PTDSS1, PTEN, PTGES2, PTK2, PTP4A2, PTPRR, QPRT, R3HDM2, RAB10, RAB40C, RABGAP1L, RAD21, RANBP2,
RAPGEF1, RBBP6, RBM20, RBM33, RBM5, RBMX, RCC1, REEP5, RELN, RERE, REV3L, RHOG, RNASE3, RNF130, RNF214, RNF216, RNF4, RNPEP, RNPS1, RPL13A, RPL14, RPL27A, RPL31, RPL37A, RPS23,
RPS3, RPS6KC1, RRBP1, RSU1, RTN3, RTN4, RUNX1, SAE1, SAMD8, SBF2, SCAF11, SCAI, SCN9A, SEC24A, SEC62, SEC63, SENP6, SERINC3, SETD5, SF3B1, SF3B3, SH2B1, SHISA5, SIK2, SIL1,
SIPA1L3, SKA2, SLBP, SLC12A9, SLC20A1, SLC25A1, SLC35G2, SLC38A2, SLC44A5, SLC7A11, SMAD6, SMG5, SMG9, SMYD3, SND1, SNX29, SORBS1, SORCS1, SOX6, SPATS2, SPIDR, SPIRE1, SPOP, SPPL2A, SPRED2,
SPTBN1, SRPK1, SSBP3, SSR2, ST3GAL2, STAT2, STIM1, STK24, STK39, STK40, STRN3, STXBP5, SUPT16H, TAC4, TAMM41, TAOK3, TBC1D5, TBCE, TBL1X, TCF12, TCF20, TDRD3, TEAD1, TENT4A, TET2,
TFR2, TGFBR1, TGOLN2, THRB, TLN1, TMEM116, TMEM135, TMEM165, TMEM168, TMEM184C, TMEM245, TMEM50B, TMEM63A, TNFRSF10B, TNK2, TNRC18, TNRC6B, TOM1L1, TP53BP1, TRAM2, TRAPPC8, TRIM25, TRIM28, TRIM44, TRPS1,
TRRAP, TSLIG1, TUBB6, TXNDC12, UBE2H, UBE2L3, UBE2S, UBN1, UBXN7, UFD1, UHMK1, UIMC1, UMPS, UQCC1, UQCRC2, URI1, USP1, USP15, USP20, USP34, USP6NL, USP8, UTP6, VIM, VPS45,
VTI1A, WAC, WDFY3, WDR27, WDR70, WNK4, WNT5B, WRNIP1, WWP1, XIAP, XPR1, YARS1, YDJC, YRDC, YWHAE, YY1, ZBTB20, ZCCHC7, ZFR, ZNF100, ZNF143, ZNF169, ZNF251, ZNF611, ZNF804B

Down-regulated or lower (498):
ABL2, ABO, ACACA, ACLY, ACTN1, ACTN4, ACTR2, ADAMTS3, ADNP2, AFF4, AGK, AGO1, AHCTF1, AIG1, AK1, AK2, ALG13, ANGPT1, ANK1, ANKFY1, ANKRD17, ANKRD27, ANLN, ANP32B, ARB2A,
ARHGAP6, ARID1B, ARID4B, ARIH1, ASH1L, ASPM, ATAD1, ATXN2L, BAZ1A, BCAT1, BIRC6, BLTP3A, BRCA1, BRIP1, BRIX1, CA8, CABIN1, CALN1, CALR, CAPN2, CAPZA1, CBFA2T3, CBL, CBR4, CCDC12,
CCDC137, CCT6A, CDC42, CDH12, CDK13, CENPC, CENPE, CENPF, CENPP, CEP170, CEP192, CEP295, CHKA, CKAP5, CLASP2, CLIC1, CNOT1, CNST, COA1, COASY, COPB1, CR1L, CREB3L1, CRKL, CRLF3,
CSDE1, CSE1L, CTBP2, CTNNA1, CTNNB1, CTPS1, CUX1, CXXC5, CYTH3, DARS1, DBF4B, DCHS2, DCTN4, DDHD1, DDI2, DENND1A, DHCR24, DHDDS, DHX15, DHX34, DIAPH1, DIP2B, DLGAP3, DMD, DNA2,
DNAJB6, DNAJC10, DNAJC11, DNAJC5, DNM2, DOCK8, DTNBP1, DYNC1H1, E2F3, ECHDC1, EFCAB14, EGFL7, EHMT1, EIF1, EIF2AK1, EIF2B3, EIF3A, EIF3M, EIF4G1, ELAVL1, ELOVL5, ELOVL6, ENO1, EPB41, ERICH1,
ETF1, ETFA, EZH2, EZR, FAM13B, FAM20B, FAM222B, FANCD2, FANCL, FARS2, FASTKD1, FBH1, FBXW2, FDFT1, FDPS, FGF13, FKBP15, FLNA, FOXJ3, FOXO3, FOXP1, FOXRED1, FYB1, GABPB2, GALNT1,
GALNT10, GAPDH, GART, GATAD2B, GBE1, GDA, GDI2, GDNF, GFOD1, GLUL, GNAQ, GOLGA2, GOLGA3, GPATCH8, GPBP1L1, GPC5, GSE1, GSR, GSTO1, GTF2E2, GTF2F2, H3-3B, HADHB, HBA1, HBE1,
HBG1, HBG2, HERC1, HIC2, HIRA, HLCS, HMBOX1, HMGCS1, HNRNPD, HNRNPF, HNRNPK, HSP90AA1, HSP90AB1, HSP90B1, HSPA5, HSPB1, HYCC1, HYCC2, IDH2, IKBIP, INPP4A, INPP5B, INTS4, IQCB1, ITGB1,
KHSRP, KIAA0319L, KIF14, KIF4A, KLHDC10, KLHL22, KMT2C, KNL1, KPNB1, KRT19, KRT8, LARS2, LATS1, LCORL, LDLR, LETMD1, LIMS1, LMAN2L, LNPEP, LONP2, LPCAT3, LRBA, LRPPRC, LRRC69, LRRC8B,
LUC7L, LUC7L3, LYRM4, LYRM7, MAP3K7, MAP4K4, MAP7, MAPKAP1, MARK2, MAST2, MAZ, MCAM, MDN1, MEF2C, MEIOB, MEIS2, MFN2, MIB1, MMS19, MRPL37, MRPS27, MSL1, MTCH2, MTDH, MUSK,
MYO19, NASP, NBAS, NCOR1, NDC1, NDUFAF2, NETO2, NFIA, NGLY1, NIN, NIPBL, NLN, NMT1, NMU, NOP53, NPR2, NPRL3, NR2C2, NR2F6, NRDC, NRF1, NUCKS1, NUP153, NUP214, NUP98,
NUSAP1, NVL, OLA1, OPA3, ORC5, OSBPL3, OSBPL9, OTUD5, PABPC1, PAICS, PARK7, PCDH9, PCMT1, PDCD4, PDE3B, PDIA3, PELI1, PFKFB3, PHF8, PIBF1, PIGU, PIK3C3, PKD1, PKIB, PKM,
PKN2, PKP4, POLR2A, PPA1, PPIG, PPM1D, PPP2R5A, PPP2R5C, PPP6R2, PPP6R3, PRDX4, PRDX5, PRKAR1B, PRKX, PRMT3, PRPF38B, PRR11, PSMA1, PSMB2, PSMB7, PSMD1, PSMD12, PSMD14, PSME4, PSPC1,
PTMA, PTPN11, PTPN4, PTPRA, PUS7, QRICH1, RAB3GAP1, RABEP1, RABEPK, RABL6, RAD51B, RAI14, RAP1A, RBM12B, RBPJ, RC3H1, RDH11, RDX, RFX2, RLF, RNF10, RNF168, RNF40, ROCK2, RORA,
RPL18, RPL28, RPS16, RPS19, RPS6KA3, RPTOR, RSL1D1, RUFY2, RUVBL2, SCARB1, SCD, SCFD1, SCFD2, SDF4, SELENOF, SEPTIN6, SERF2, SET, SETX, SFPQ, SFSWAP, SIK3, SIPA1L1, SKP1, SLC25A12,
SLC25A2, SLC2A13, SLC38A1, SLC6A6, SLC6A8, SLC7A6, SLC9A1, SLMAP, SMAP2, SMC1A, SMC5, SMCHD1, SMG1, SNX3, SOAT1, SPC24, SQLE, SREBF2, SRGAP2, SRMS, SRRM2, SRSF10, ST6GAL1, ST8SIA6, STAU1,
STEAP1B, STIL, STON2, STRBP, SUGP2, SUPT3H, SUZ12, TAF15, TAF1D, TANC2, TASOR2, TAX1BP1, TEX10, TFDP2, TFPI, THADA, TIAM2, TIMM23, TIMP1, TLK1, TMBIM6, TMEM131, TMEM248, TNFRSF10A, TNPO2,
TOP1, TOP2A, TOPBP1, TPM3, TPR, TPT1, TRAK1, TRAPPC9, TRIM24, TRIM37, TRIT1, TSC22D2, TTC17, TTC28, TUBA1B, TUBA1C, TUBB, TXLNG, TXNRD1, TYW1, UBA2, UBE2J2, UBE2K, UBE2O, UBR2,
UBR3, UBR4, UBR5, UBTF, UBXN4, UCHL5, UCK2, UGGT2, UGP2, UQCC2, USP32, UTP20, UVRAG, VCL, VCP, VDAC1, VKORC1L1, VMP1, VPS13A, VPS35, VPS8, WDR33, WRN, WSB1, WWC2,
XKR3, XPOT, XRCC2, YES1, YIF1B, YWHAZ, ZCCHC8, ZDHHC9, ZEB2, ZER1, ZFAND6, ZKSCAN1, ZMYM4, ZMYND8, ZNF106, ZNF121, ZNF236, ZNF292, ZNF367, ZNF451, ZNF609, ZNF638, ZZEF1
